# AB-46-GB72_0.01uM

Organism: Homo sapiens
Source: Harmonizome dataset NIBR DRUG-seq U2OS MoA Box Gene Expression Profiles
Set type: drug perturbation
Association: gene-drug perturbation associations by differential expression of gene following drug perturbation
Measurement: gene expression by RNA-seq

Dose=0.01uM, HIV-1 inhibitor-46, N-Type Calcium Channel (Ca(v) 2.2) Blockers targeting CACNA1B (Novartis, 1144328)

Decreased expression (1):
PRIM2

Link: https://pubchem.ncbi.nlm.nih.gov/compound/1144328
